# CPC018 A375 6H-cct 018159-10.0

Organism: Homo sapiens
Source: Enrichr library LINCS L1000 Chem Pert
Set type: genes differentially expressed after treatment with a drug or compound
Resource: https://clue.io/

Up-regulated or higher (15):
- AURKA (aurora kinase A)
- CPOX (coproporphyrinogen oxidase)
- DICER1 (dicer 1, ribonuclease III)
- DTL (denticleless E3 ubiquitin protein ligase adapter)
- GUF1 (GTP binding elongation factor GUF1)
- HSP90B1 (heat shock protein 90 beta family member 1)
- HSPH1 (heat shock protein family H (Hsp110) member 1)
- IGHM (immunoglobulin heavy constant mu)
- LHCGR (luteinizing hormone/choriogonadotropin receptor)
- PHGDH (phosphoglycerate dehydrogenase)
- PKLR (pyruvate kinase L/R)
- POLG2 (DNA polymerase gamma 2, accessory subunit)
- PTK2B (protein tyrosine kinase 2 beta)
- RITA1 (RBPJ interacting and tubulin associated 1)
- ZNF586 (zinc finger protein 586)

Down-regulated or lower (5):
- AMDHD2 (amidohydrolase domain containing 2)
- APPBP2 (amyloid beta precursor protein binding protein 2)
- BUB1 (BUB1 mitotic checkpoint serine/threonine kinase)
- C2CD2 (C2 calcium dependent domain containing 2)
- CARMIL1 (capping protein regulator and myosin 1 linker 1)
